Organism: Rattus norvegicus
Source: Enrichr library DrugMatrix
Set type: genes differentially expressed in rat or human cells and tissues after a compound
Resource: https://ntp.niehs.nih.gov/drugmatrix/

Up-regulated or higher (326):
Abcb6, Acox1, Acta1, Acta2, Adgre5, Adora3, Akt1, Akt2, Alad, Alox15, Alox5ap, Anxa1, Ap3m1, Arf5, Arhgap27, Arhgdib, Arpc1b, Atp1b3, Atp5mc2, Atp5mf, Atp5pb, Atp5po, Aurkb, Babam2, Bcas2,
Bpgm, Bri3, Brox, Bud23, C17h6orf62-ps1, C1qa, C1qb, C1qc, C5ar1, Ca2, Calm2, Canx, Cbln2, Ccl6, Ccnl1, Cd36, Cd44, Cd48, Cd53, Cd63, Cdc25b, Cdk1, Cdkn2c, Ceacam1, Cenpt,
Cept1, Cfl1, Ckm, Clk3, Cltc, Cmpk2, Cndp1, Cnpy3, Copa, Cope, Coq3, Cox18, Cox5a, Csrp1, Ctbp1, Ctla2a, Ctss, Ctsz, Cxcl12, Dapk1, Ddx42, Degs1, Dek, Derl1, Dlgap5,
Dnase1l3, Dock8, Dstn, Dusp7, Dynll1, Eef1e1, Eif4a1, Eif4e2, Emb, Evi2a, F5, Faap24, Fam76a, Fbxl5, Fcgr1a, Fcgrt, Fcna, Fech, Fem1b, Fermt3, Fgl2, Fhl1, Flna, Fnbp4, Furin,
Gabarap, Gadd45a, Gclm, Ghdc, Glod5, Gmfg, Gp5, Gpnmb, Gsta2, Gstm1, Gstp1, Gypc, H2ax, Hacd2, Hadhb, Hck, Hemgn, Hk1, Hmga2, Hmgb2, Hmox1, Hnrnpa1, Hnrnpf, Hopx, Hp,
Hp1bp3, Hrg, Hsbp1, Ibsp, Idh3g, Ifit1, Ifngr1, Igfbp5, Ilk, Impact, Inhbe, Irak1, Itm2c, Ivns1abp, Jtb, Kcna2, Kdelr2, Khk, Kif18b, Klf6, Pnp, Lamp1, Lamp2, Lars1, Lbr,
Lcn2, Ldha, Ldhal1, Lgals3bp, Lilrb4, Lmnb1, Lmo4, LOC120101643, LOC366772, LOC498277, Lrba, Lrg1, Mag, Map4k2, Med15, Med24, Micos10, Mki67, Mmp14, Mmp9, Mpst, Mrpl18, Mrps5, Myh9, Myl11,
Mylk2, Ncapd2, Ndel1, Ndufb10, Nedd4, Nedd8, Nfe2, Nkg7, Nlgn2, Nme1, Nnt, Notch2, Npc2, Nptxr, Npy, Nudt4, Numa1, Numb, Nxt1, Orai1, Os9, Ostf1, P4hb, Pabir1, Pcna,
Pcyt1a, Pdcd6ip, Pdlim1, Pgam1, Pgk1, Pglyrp1, Phospho1, Pilrb2l2, Pklr, Pkn1, Plac8, Pnrc2, Pole, Polr2f, Pon2, Ppif, Ppp1cc, Ppp1r18, Ppp2r1b, Prdx2, Prg2, Prkab1, Prpf39, Psma6, Ptcd3,
Ptprc, Rab11b, Rab27a, Rab31, Rab5if, Rab6a, Rab8b, Rack1, Rasa3, Rasl10b, Rb1, Rfc3, RGD1561181, RGD1564906, Rgs19, Rheb, Rmdn3, Rmi1, Rnasek, Rnaset2, Rnf139, Rpl10, Rpl10a, Rpl23, Rpl29,
Rps10, Rps17, Rps19, Rpsa, RT1-Da, Sash3, Scamp2, Sdcbp, Sdf2l1, Sdhd, Sec11a, Selenof, Selenop, Sephs2, Septin5, Sf3b3, Sgta, Sh3bgrl3, Shisa5, Shmt2, Slain2, Slc16a1, Slc25a3, Slpi, Sltm,
Smco4, Smim14, Smpd1, Snrpel1, Snx3, Sod1, Xdh, Sparc, Spcs3, Sptbn1, Srgn, Stmp1, Stradb, Stxbp5, Supt16h, Taldo1, Tarbp2, Tent2, Tfrc, Tgoln2, Timm23, Tle5, Tln1, Tmed10, Tmed2,
Tmed7, Tmed9, Tmem14c, Tnfsf13, Tnni2, Tpm4, Tprg1l, Trak2, Tram1, Trappc2l, Tspan8, Ttyh3, Txn1, Tyrobp, Uckl1, Ucp2, Unc119, Uqcrc2, Urod, Vdac3, Vim, Vps25, Vwf, Yme1l1, Ypel4,
Zfx

Down-regulated or lower (274):
Abcb10, Abcf2, Adprs, Akap17a, Akr1a1, Alas2, Anapc11, Anp32a, Anp32e, Arhgef18, Arid2, Arl5c, Arrb2, Atg101, Atp5f1a, Atp5f1c, Atp5f1d, Atp5mc3, Atp6v0b, B3GNT1, Banf1, Bap1, Baz1b, Bloc1s2, Bnip3l,
Bola3, Brpf1, C1h9orf40, C1qbp, Calm3, Carhsp1, Cbx5, Ccni, Cd37, Cd74, Cdipt, Cdr2, Cdv3l1, Cggbp1, Ciapin1, Cib1, Cic, Cln6, Clp1, Clta, Cnot10, Cnot8, Cnppd1, Commd8, Copb2,
Cops6, Cox7a2l, Cpeb4, Creg1, Csde1, Cstb, Cul3, Cxxc5, Ddx50, Ddx6, Dennd4b, Dhrs1, Dkc1, Dnajc9, Dnmt1, Eef1b2, Eef1g, Eef2, Eif2s1, Eif3a, Eif5, Emg1, Etf1, Ewsr1, Fam120a,
Fbl, Fcnb, Fen1, Fmnl3, Fth1, Fundc1, Gars1, Gda, Glul, Gnb1, Gpsm3, Grk2, Gspt1, H1f0, H2az2, Haus4, Hbs1l, Hdac1, Hmbs, Hmgb1, Hmgn1, Hmgn3, Hnrnpk, Hspa8, Ip6k1,
Isca1, Kansl2, Kel, Kgd4, Kifc1, Lage3, Lamtor2, Laptm5, Larp7, Lig1, Limd2, Lsm14a, Lsm5, Lsp1, Lyar, Lyl1, Lyz2, Maf1, Mbd3, Mcm4, Med20, Memo1, Mgat3, Mgst1, Mif,
Mkrn1, Mpp1, Mrfap1, Mrpl28, Mrpl43, Mrps12, Mrps35, Msl2, Mta2, Mthfd2, Mvd, Mybl2, Myo1g, Nap1l1, Ndufa5, Ndufb8, Nipsnap3a, Nsun2, Nucks1, Nudt16l1, Nup210, Pan3, Park7, Pcbp1, Pik3cd,
Pip4k2a, Pkib, Pmvk, Pola2, Polr2i, Prkd3, Prpf38b, Prph, Prps1, Psma4, Psma5, Psmb10, Psmb3, Psmb4, Psmc2, Psmc4, Psmd13, Psme2, Psme4, Pth2r, Ptp4a3, Ptpa, Ptprj, Pts, Puf60,
Pygo2, Racgap1, Ran, Rassf5, Rbbp7, Rbm10, Rbm17, Rbm22, Rbm3, Rbm8a, Rcor1, Rexo2, Rfx7, Rhot1, Rnf10, Rnps1, Rpia, Rpl21, Rpl32, Rpl35a, Rpl39, Rpl6, Rps11, Rps15, Rps3a,
Rps6, Rps8, Rsad2, RT1-DMb, S100a4, Samm50, Septin1, Septin9, Serbp1, Sert1, Sertad2, Sf3b2, Sfpq, Skap2, Slc4a1, Slc7a9, Smad5, Smap2, Snw1, Son, Srd5a3, Srrm2, Srsf11, Srsf3, Srsf5,
Stat3, Stk10, Stmn1, Sub1, Sumo3, Swi5, Syk, Syvn1, Tacc3, Tacr1, Tardbp, Tbca, Tcof1, Tcp1, Tcp11l2, Tk1, Tlnrd1, Tmcc2, Tmem134, Tmem256, Tnpo3, Top1, Tor1aip1, Trim28, Triobp,
Tsc22d4, Tuba1b, Tubb4b, Tubb5, Txnip, Uba2, Ube2j2, Ubl4a, Unc93b1, Use1, Usp3, Vdac2, Wbp1l, Wbp2, Wdr1, Wdr83os, Ybx1, Ybx3, Ypel3, Ythdf1, Ywhah, Zbtb7a, Zfand6, Zfp36l1

Gene list: Oxaliplatin-1.31 mg/kg in Saline-Rat-Bone marrow-1d
